CPC006 A375 24H-bi 2536-10.0
Homo sapiens, Enrichr library LINCS L1000 Chem Pert

Set type: genes differentially expressed after treatment with a drug or compound
Resource: https://clue.io/

Up-regulated or higher (197):
AASS, ABCB4, ABI2, ACAP1, ACOX1, ACOX3, ADCK2, AKAP7, AKR1C2, AKR7A2, ALDH3A1, ALMS1, AMOT, AMT, AMZ2, ANKRD26, APMAP, APOE, AQP1, ARFGAP1, ARFGEF1, ARHGAP28, ARHGEF3, ARID1A, ARID4B,
ARMC1, ATAD2, ATOSB, ATP6V0A2, ATXN2L, AURKB, BARX1, BATF, BAX, BCL7C, BHLHE40, BIRC2, BMERB1, BMP2, C11orf71, C1orf116, C1QA, C1QB, C6orf62, CA12, CACNA1D, CACNA1F, CACNG5, CACYBP, CALD1,
CALU, CAMK2B, CAPN10, CARD10, CBFA2T2, CCDC59, CCND1, CCND2, CCR9, CD2BP2, CD84, CDC14B, CDC20, CDS2, CEP97, CFAP298, CHCHD7, CHRDL1, CHRND, CIZ1, CLASP2, CLEC4A, CLPX, CLTA, CNR1,
COL18A1, COL6A3, COPS7B, COPS8, COPZ2, CRH, CRISP1, CSF2RA, CXCL5, CYP2C9, CYP2E1, CYP2R1, CYSLTR2, DAP, DCAF11, DCAF6, DIMT1, DKK3, DLEC1, DLGAP1, DLGAP2, DLGAP4, DNAJC9, DNMT3L, DSG2,
DST, DUSP22, DYRK2, EDA, EDEM2, EDEM3, EI24, EIF2D, ELP4, ENPP1, EP400, EPRS1, EPS8L1, ERBB2, ETV2, EXOG, FAM174C, FAM53C, FBXL12, FERMT2, FGFR2, FICD, FRS2, FZD9, GFPT1,
GHR, GNAI3, GNG5, GOLGB1, GRM1, GRN, GTF2H3, GUCY1B2, H2BC4, HEG1, HLA-DRA, HMGXB4, HMOX1, HSPA1L, HSPH1, HUS1, IFNGR1, IFT122, IGF1R, IGHM, IL17RC, INF2, ING1, INKA2, ITGAV,
KLHL27, LAP3, LIMCH1, MAMLD1, MELK, NABP1, NAXD, NKAPD1, NOTCH1, NOX4, NPM1, NPR2, NR0B1, NR0B2, ODR4, P4HA2, PLPBP, PNP, PRCP, PRKCQ, PSMG1, PTK2B, RAD50, RSU1, SKIC2,
SPP1, SQSTM1, STAMBP, STUM, SYNGR3, SZRD1, TAF1A, TAF1D, TALDO1, TANC2, TJP1, TLCD3A, TMEM230, TRAP1, TRAPPC3, TRIM2, VWA7, WSB1, XK, ZKSCAN5, ZSWIM1, ZWINT

Down-regulated or lower (159):
RPN1 FAM50A NPEPL1 CAPZB BOP1 GATA3 NOP14-AS1 COA1 JAG1 DLD ATP6V1A POU4F3 H2AC16 EED H2AC8 GMIP AP1M2 INTS15 ATG9A ELF5 CCT8L2 ASNS RPL23AP7 ARIH2 GK
RPA1 KCNN2 ACTR5 ARHGAP33 CYP1A1 MRM2 ATP2A3 ALOX12 EPRS1 PSD4 ARHGEF40 ANKHD1 FKBP1A FGFR3 RPS6 PKLR SOX11 COL11A1 ADCY2 CLIC3 RADX POU4F2 JMJD6 CPSF7 NUMA1
AHNAK ARL3 FAM13B EIF4EBP1 CES3 CBS C2 DBN1 ACTB BCL6 EFHD1 RPA3 MRPL19 DEGS1 STAT5B PPP1R7 KNG1 AMBRA1 CHRNA4 COL16A1 TIMM9 PTPN1 ACSBG1 NTRK2 ARL1
ASB1 COL10A1 CDH18 NRAS DPP6 ANKLE2 PEBP1 GRIA3 GTF2A1 IKBKB TMEM242 ISL1 CD47 EIF2B1 TACC2 EPHB1 OXCT1 GPX7 AMH ANXA3 RAB11FIP2 PLXNB2 DDX5 FAM215A CCZ1
ANKRD2 ADGRE3 PTPRC NMT1 IKBKE GNPDA1 UBE3C CLK4 SIKE1 C8A APPBP2 TRPM3 PIGB POLG2 TOP2A GPR137 ATP6V0E1 PLXNC1 NENF ASTN1 HSF1 GABRP APAF1 ITGB3BP SLC39A4
GNAS CCL5 GBP1 DGKA NPAS2 ABHD17A ADAM12 LINC00574 HAMP HBB ATP6V1D THAP11 ARMC8 EEF1D MACF1 TIMM17B NDUFS3 NPRL3 GIP CREB3L1 ANKRD12 HROB CDKL5 DSCC1 EIF2AK1
AMD1 HGF PUF60 ANKRD27 PRDM2 DUSP3 PCM1 CHAT BABAM2
